Gene list: Gatifloxacin-770 mg/kg in Corn Oil-Rat-Kidney-3d
Species: Rattus norvegicus
Database: Enrichr library DrugMatrix
Set type: genes differentially expressed in rat or human cells and tissues after a compound
Resource: https://ntp.niehs.nih.gov/drugmatrix/

Up-regulated or higher (313):
Abcb6, Acadl, Acads, Acox1, Acp2, Acp5, Acta2, Adh1c, Adora3, Adtrp, Ahcy, Alad, Alb, Alkbh3, Ankrd13c, Anpep, Anxa1, Ap2m1, Apcs, Apoc1, Apoe, Arfgap3, Atad3a, Atf3, Atp5mc2,
Atp5mf, Atp5po, Atp6ap2, Atp6v1f, Babam2, Bag3, Baiap2, Bckdhb, Bex3, Bhlhe40, Bola1, Bri3, Btg2, C1qbp, C5h1orf210, Calm2, Ccn2, Ccng1, Cd63, Cdhr5, Cdkn1a, Cdv3l1, Cebpd, Cfl1, Chchd3,
Chka, Chkb, Churc1, Cisd3, Cldn3, Clk4, Cnn3, Comt, Cops4, Coq3, Cox5a, Cpeb4, Crem, Csrp1, Ctsh, Ctsl, Cubn, Cxcl10, Cxcl11, Cyb5a, Cyp2e1, Dab2ip, Dao, Defb1, Depp1,
Diaph1, Dmgdh, Dnajb3, Dnajb9, Dpp7, Dstn, Dusp11, Dusp5, Dusp8, Eci3, Eif3h, Eif4a1, Eif5, Elp2, Emc3, Enpep, Epb41l5, Eps8, Etf1, Ethe1, Etnk1, Exosc4, Ezr, F3, Fahd2a,
Fbp1, Fbxw5, Fgf9, Fkbp5, Fth1, Fxyd2, G6pc1, Gadd45a, Gamt, Gclm, Ghdc, Gldc, Glod5, Gnmt, Gnptg, Gpx3, Gsta2, Gstp1, H1f0, Haao, Hdip1, Herpud1, Hif1a, Hmga2, Hnrnpk,
Hnrnpm, Hopx, Hp, Hprt1, Hrg, Hspa8, Ifngr1, Ifrd1, Igfbp3, Immt, Inhbe, Irak1, Irak2, Irf2bpl, Itpa, Itprid2, Ivns1abp, Jtb, Khk, Klc4, Klf6, Klf9, Lama1, Lamp1, Laptm4b,
Ldhal1, Lmcd1, Lrp2, Lrpprc, Macroh2a1, Mapk6, Mdh2, Med1, Mfn2, Mgp, Minpp1, Mpst, Mrps33, Mrps7, Mtarc2, Mtus1, Myh9, Nat8f3, Ndel1, Nedd4l, Nedd8, Nfe2l2, Nherf1, Nifk, Nlgn2,
Nme2, Nomo1, Nr1h4, Ntmt1, Odc1, Ola1, Osbpl9, Pbld1, Pck1, Pdia3, Pdk2, Pdzk1ip1, Per1, Pex11a, Pgam1, Phb2, Pitpnb, Plcg1, Plpbp, Pmpca, Pnpla2, Pnrc1, Popdc2, Ppcs, Ppfia4,
Ppfibp1, Ppp1cb, Ppp3r1, Prodh1, Prodh2, Prom1, Psma6, Psmb7, Psmc1, Psmc2, Ptcd3, Pts, Pttg1ip, Pyroxd2, Rab11a, Rab11fip5, Rab17, Rab24, Rack1, Rapgef5, Rarres2, Rbbp7, Rbis, Rbm39, Rbm8a,
Rbp1, Rdh5, Rela, Ren, Resf1, Retsat, RGD1561181, RGD1564906, Rhcg, Rin2, Ripk4, Rnf19a, Rpl10, Rps15, Rps17, Rps3a, Rps6, Rps8, Rpsa, Rrp1, Rsl1d1, Samm50, Scnm1, Sctr, Sdcbp,
Sec23b, Serpina3c, Sertad1, Sgta, Shmt2, Slc20a1, Slc22a1, Slc22a12, Slc25a10, Slc25a25, Slc25a3, Slc25a33, Slc37a4, Slc3a2, Smad4, Snrpel1, Snx5, Sod1, Son, Spag9, Spp2, Spsb1, Sptbn1, Sptlc1, Stradb,
Stt3b, Stx5, Sult1a1, Swi5, Taf11, Tarbp2, Tcp1, Tgoln2, Thnsl2, Timm13, Tm9sf1, Tmed9, Tmem150a, Tmem252, Tmem51, Tnfrsf12a, Tob2, Trak1, Trim28, Tsc22d1, Tsc22d3, Tsku, Txnip, Uba2, Ube2b,
Upb1, Urod, Use1, Usp2, Vdac2, Vmp1, Vps25, Vps51, Wdr12, Wdr13, Xylb, Zfp354a, Zfp36

Down-regulated or lower (287):
Igsf11, Tsen34, Rps11, Akr1b1, Lgals3bp, Mrps12, Cth, Msmo1, Stmn1, Gabarap, Anp32a, Lsm10, Lactb2, Rab29, Psph, Tpp1, Hibadh, Rere, Nrep, Mrpl41, Eif2s2, Alas2, Inmt, Rhot1, Plac8,
Hspa5, Rpl39, Tnc, Tmt1a, Sc5d, Eif4g2, Hmgn1, Fst, Sert1, Acy1, Nudt4, Umod, Dusp7, Prdx1, Slc17a5, Echs1, Abhd14b, Anapc15, Hnmt, C20h6orf136, Ube2l3, Ces1c, Pnp, Clp1, Cxcl12,
Ypel3, Dcxr, Puf60, Hcfc1r1, Tmem50b, Tspan3, Atp6v0e2, Mbd3, Pdcd7, S100a4, Sdhd, Ddc, Pcbp1, Pllp, Slc22a2, Thada, Marcks, Arpc1a, Ltbp4, Sox18, Tmem176a, Mgat3, Rpl6, Ndufa3, Btbd1,
Pabir1, Ciao2a, Tmem183a, Ybx1, Slc7a12, Crym, Sparc, Glul, Dpys, Id3, Dus1l, Tmem147, Hsbp1, Epcam, Mrpl53, Atp6v1c1, Pacc1, Tagln, Sdhb, Cndp1, Gclc, LOC685548, LOC690109, Snx3, Tardbp,
Ccdc47, Cggbp1, Ankrd10, Oxsr1, Prpsap2, Glmp, Tbca, Wbp2, Sostdc1, Gatm, Uxt, Agxt2, Abhd6, Esd, Nit1, Stmp1, Rnf5, Psmb3, Pah, Ankmy2, Cycs, Prph, Psma1, Ccni, Pole4,
Tff3, S100a1, Cstb, Lyz2, Cox7b, Akr1a1, Pgk1, Cltrn, Ccl2, Pias1, Cavin3, Mrpl16, Pccb, Nedd4, Rbpms2, Plpp2, Amfr, Egf, Cox14, Xxylt1, Igfbp5, Gdi2, C13h1orf116, Sumo3, Eif5b-ps1,
Nr2f2, Txn1, Cops9, Bach1, Tubb5, Crtap, Pkig, Dynll1, Slco1a8, Hspe1, Ggh, Ldhd, Spp1, Clcn1, Atp5f1a, Cxxc5, Bmp4, Atp5f1c, LOC100910973, Slc6a18, Rab11b, Selenop, Ephx2, Fahd1, Tubb4b,
Dhrs11, Gnb1, Slc40a1, Slc35b3, Smagp, Pde6d, Prlr, Tmem134, C18h18orf32, Kiaa1191, Ddx6, Lrpap1, G0s2, Aifm1, Fbln5, Eef1b2, Clpx, Sft2d1, Ppa1, Msrb1, RT1-Da, Atp5mc3, Espn, Cryz, Snw1,
Cdc42, Kifc1, Canx, Calml4, Higd2a, Ubl3, Cotl1, Slc25a52, Ppp1ca, Ndufb5, Tns1, Cox7a2l, Micos10, Coa5, Kcna2, Tmpo, Rnf10, Mtch2, Atp1b3, Ppp1r1a, Cisd1, Mpc1, Spon1, Aadat, Tyrobp,
Mesd, Clcnka, Iah1, Bsg, Snx6, Atp5f1d, Wfdc2, Tmem256, Sf3b2, Mtx2, Pxmp4, Maf1, Rida, Gsta3, Pth2r, Ctdsp1, Cmpk1, Gstt3, Col6a3, Sypl1, Btf3, Dhrs1, Mrps24, Calm3, Taldo1,
Ndufb11, Hoga1, Maf, Ndufb8, Gfm1, Tprg1l, Degs1, Bkgd, LOC302085, Calb1, Smim14, Mrfap1, Apeh, Aldh6a1, Ciapin1, Lamtor1, Cd74, Adi1, Scoc, Itm2c, Cd48, Tmem205, Fos, Wdfy1, Trappc1,
Bsnd, Uqcrc2, Usp5, Cs, Col4a1, Slc3a1, Bnip3l, Zfp36l1, Mal2, Tmem126a, Zfp36l2, Hao2
